Organism: Homo sapiens
Source: Harmonizome dataset Tahoe Therapeutics Tahoe 100M Perturbation Atlas
Set type: drug perturbation
Association: gene-drug perturbation associations by differential expression of gene following drug perturbation
Measurement: gene expression by RNA-seq

Increased expression (100):
MYH9, VCAN, SOD2, NAMPT, FN1, IGFN1, UBA6, TRIO, COL6A3, HSP90AB1, KCNMA1, EEF2, HUWE1, ZFAND3, SFTPA2, CADM1, SMYD3, GARS1, NAV2, DST, P4HA1, FRMD5, TSC22D2, APP, ZNF292,
USP9X, HSPA9, EEF1A1, PLOD2, GPC6, IGF2R, FOXP1, NPM1, ELL2, HIVEP2, HIF1A, PGK1, CD109, STT3B, GOLGA4, FNIP1, ITGB1, WDFY1, SPTBN1, SMG1, ATP13A3, AFF4, TBC1D19, FNDC3B, ERO1A,
JMJD1C, DCBLD2, PABPC1, IPO7, RTN4, SEMA3C, ARL8B, FHIP1A, STAT1, ATXN1, PRKDC, EPB41L2, PPARD, BTAF1, PRRC2C, SLC39A11, HNRNPA1, RBM39, HELZ, CDK17, SPAG9, LAMP2, ASAP1, HOOK2, ANXA1,
NUP58, ARRDC3, IARS1, RYBP, METTL15, LRPPRC, TRPM7, BACE2, MKI67, PRELID2, ARFGEF2, ADAMTS14, OGA, ANO6, PCBP2, RUNX1, CCNL1, USP37, ZNF207, MATR3, CEP250, CHST11, NDRG1, PIK3C2A, ICAM1

Decreased expression (100):
- VIM (vimentin)
- GAPDH (glyceraldehyde-3-phosphate dehydrogenase)
- FRMD4A (FERM domain containing 4A)
- TPT1 (tumor protein, translationally-controlled 1)
- HMGA2 (high mobility group AT-hook 2)
- AKAP12 (A-kinase anchoring protein 12)
- GLIS3 (GLIS family zinc finger 3)
- RPS6 (ribosomal protein S6)
- HLA-B (major histocompatibility complex, class I, B)
- HSPA5 (heat shock protein family A (Hsp70) member 5)
- FTL (ferritin light chain)
- IQCJ-SCHIP1 (IQCJ-SCHIP1 readthrough)
- FTH1 (ferritin heavy chain 1)
- TMSB10 (thymosin beta 10)
- PAPPA (pappalysin 1)
- KYNU (kynureninase)
- RPS8 (ribosomal protein S8)
- MT2A (metallothionein 2A)
- VCL (vinculin)
- HSP90B1 (heat shock protein 90 beta family member 1)
- IER3 (immediate early response 3)
- ZMYND8 (zinc finger MYND-type containing 8)
- RPL37A (ribosomal protein L37a)
- CD44 (CD44 molecule (IN blood group))
- TFPI (tissue factor pathway inhibitor)
- HLA-A (major histocompatibility complex, class I, A)
- INTS6 (integrator complex subunit 6)
- CDH13 (cadherin 13)
- ACTG1 (actin gamma 1)
- RPLP2 (ribosomal protein lateral stalk subunit P2)
- RPL35A (ribosomal protein L35a)
- BTG1 (BTG anti-proliferation factor 1)
- RPS23 (ribosomal protein S23)
- ZSWIM6 (zinc finger SWIM-type containing 6)
- SLC38A2 (solute carrier family 38 member 2)
- AHNAK (AHNAK nucleoprotein)
- SQSTM1 (sequestosome 1)
- PNRC1 (proline rich nuclear receptor coactivator 1)
- EGFR (epidermal growth factor receptor)
- RPL26 (ribosomal protein L26)
- RPL31 (ribosomal protein L31)
- BICC1 (BicC family RNA binding protein 1)
- RPL9 (ribosomal protein L9)
- EXT1 (exostosin glycosyltransferase 1)
- RPLP1 (ribosomal protein lateral stalk subunit P1)
- RPS12 (ribosomal protein S12)
- ZBTB20 (zinc finger and BTB domain containing 20)
- RPS24 (ribosomal protein S24)
- PTMA (prothymosin alpha)
- FBXO32 (F-box protein 32)
- RPS10 (ribosomal protein S10)
- EIF1 (eukaryotic translation initiation factor 1)
- KLHL24 (kelch like family member 24)
- ARFGAP3 (ARF GTPase activating protein 3)
- RPS27A (ribosomal protein S27a)
- RPS3 (ribosomal protein S3)
- RPS13 (ribosomal protein S13)
- STC1 (stanniocalcin 1)
- EFNA5 (ephrin A5)
- CTSD (cathepsin D)
- FAM20C (FAM20C golgi associated secretory pathway kinase)
- RPL12 (ribosomal protein L12)
- RPS17 (ribosomal protein S17)
- RPL11 (ribosomal protein L11)
- RPL19 (ribosomal protein L19)
- RAD51B (RAD51 paralog B)
- TIMP2 (TIMP metallopeptidase inhibitor 2)
- RAI14 (retinoic acid induced 14)
- TNRC6B (trinucleotide repeat containing adaptor 6B)
- TMEM132D (transmembrane protein 132D)
- AFF3 (ALF transcription elongation factor 3)
- NABP1 (nucleic acid binding protein 1)
- RPS29 (ribosomal protein S29)
- GNAS (GNAS complex locus)
- RPLP0 (ribosomal protein lateral stalk subunit P0)
- PHF3 (PHD finger protein 3)
- TPM1 (tropomyosin 1)
- GRIN2A (glutamate ionotropic receptor NMDA type subunit 2A)
- RPS19 (ribosomal protein S19)
- IGFBP3 (insulin like growth factor binding protein 3)
- ZCCHC7 (zinc finger CCHC-type containing 7)
- CITED2 (Cbp/p300 interacting transactivator with ED-rich tail 2)
- RPS14 (ribosomal protein S14)
- SNX14 (sorting nexin 14)
- NAV1 (neuron navigator 1)
- TPM4 (tropomyosin 4)
- PALLD (palladin, cytoskeletal associated protein)
- CLMP (CXADR like cell adhesion molecule)
- SAMD3 (sterile alpha motif domain containing 3)
- RPL5 (ribosomal protein L5)
- EGR1 (early growth response 1)
- B2M (beta-2-microglobulin)
- MARCKS (myristoylated alanine rich protein kinase C substrate)
- RBFOX1 (RNA binding fox-1 homolog 1)
- CXCL8 (C-X-C motif chemokine ligand 8)
- CUX1 (cut like homeobox 1)
- NT5E (5'-nucleotidase ecto)
- RACK1 (receptor for activated C kinase 1)
- SFRP1 (secreted frizzled related protein 1)
- PTPRK (protein tyrosine phosphatase receptor type K)

Set: c-Kit-IN-1_SNU-423
c-Kit-IN-1 perturbation in SNU-423 cell line (Tahoe Therapeutics)
